Increased/decreased resistance to drug in K-562, Antimycin and Oligomycin 10 nM
Homo sapiens, BioGRID ORCS

CRISPR screens were carried out using different small molecule mitochondrial inhibitors to study genetic pathways that aggravate or suppress mitochondrial dysfunction.

Cells: K-562 (Chronic Myeloid Leukemia Cell Line)
Setup: Drug Exposure, 15 Days, Antimycin and Oligomycin 10 nM
Phenotype: cell proliferation
Library: Brunello (human) (CRISPRn, knockout, Cas9)
Format: Pool, positive and negative selection
Genes scored: 11102
Analysis: Delta Z scores
Hit criterion: Score.1 (Z-score) < -2.4 OR Score.1 (Z-score) > 4.8
Study: To TL (2019), PMID 31730859

Hits (80):
- SUDS3 (SIN3A corepressor complex component SDS3): Z-score 8.99
- NDUFB4 (NADH:ubiquinone oxidoreductase subunit B4): Z-score 8.39
- PET117 (PET117 cytochrome c oxidase chaperone): Z-score 8.17
- VHL (von Hippel-Lindau tumor suppressor): Z-score 7.68
- ATP5IF1 (ATP synthase inhibitory factor subunit 1): Z-score 7.66
- SUPT4H1 (SPT4 homolog, DSIF elongation factor subunit): Z-score 7.54
- NDUFA1 (NADH:ubiquinone oxidoreductase subunit A1): Z-score 7.39
- HSD17B12 (hydroxysteroid 17-beta dehydrogenase 12): Z-score 7.37
- MBTPS1 (membrane bound transcription factor peptidase, site 1): Z-score 7
- INTS15 (integrator complex subunit 15): Z-score 6.8
- ELOB (elongin B): Z-score 6.75
- NDUFA6 (NADH:ubiquinone oxidoreductase subunit A6): Z-score 6.74
- NR2F2 (nuclear receptor subfamily 2 group F member 2): Z-score 6.59
- NUBPL (NUBP iron-sulfur cluster assembly factor, mitochondrial): Z-score 6.58
- COX4I1 (cytochrome c oxidase subunit 4I1): Z-score 6.5
- SCO1 (synthesis of cytochrome C oxidase 1): Z-score 6.47
- RIC1 (RIC1 partner of RAB6A GEF complex): Z-score 6.36
- LIPT2 (lipoyl(octanoyl) transferase 2): Z-score 6.27
- NDUFC1 (NADH:ubiquinone oxidoreductase subunit C1): Z-score 6.26
- NDUFS5 (NADH:ubiquinone oxidoreductase subunit S5): Z-score 6.13
- SIN3A (SIN3 transcription regulator family member A): Z-score 6.12
- NOB1 (NIN1 (RPN12) binding protein 1 homolog): Z-score 6.02
- POLG2 (DNA polymerase gamma 2, accessory subunit): Z-score 5.99
- DLST (dihydrolipoamide S-succinyltransferase): Z-score 5.96
- CYB5B (cytochrome b5 type B): Z-score 5.91
- RPL28 (ribosomal protein L28): Z-score 5.9
- ATP5F1A (ATP synthase F1 subunit alpha): Z-score 5.89
- NXT1 (nuclear transport factor 2 like export factor 1): Z-score 5.85
- COX11 (cytochrome c oxidase copper chaperone COX11): Z-score 5.83
- PABIR1 (PP2A Aalpha (PPP2R1A) and B55A (PPP2R2A) interacting phosphatase regulator 1): Z-score 5.8
- TIMMDC1 (translocase of inner mitochondrial membrane domain containing 1): Z-score 5.77
- NDUFB7 (NADH:ubiquinone oxidoreductase subunit B7): Z-score 5.76
- NDUFB8 (NADH:ubiquinone oxidoreductase subunit B8): Z-score 5.67
- NDUFV1 (NADH:ubiquinone oxidoreductase core subunit V1): Z-score 5.58
- NDUFB10 (NADH:ubiquinone oxidoreductase subunit B10): Z-score 5.56
- ATP5F1D (ATP synthase F1 subunit delta): Z-score 5.53
- RGP1 (RGP1 partner of RAB6A GEF complex): Z-score 5.5
- IMPDH2 (inosine monophosphate dehydrogenase 2): Z-score 5.5
- LIPT1 (lipoyltransferase 1): Z-score 5.49
- OGDH (oxoglutarate dehydrogenase): Z-score 5.44
- PYURF (PIGY upstream open reading frame): Z-score 5.38
- COA6 (cytochrome c oxidase assembly factor 6): Z-score 5.36
- COX5A (cytochrome c oxidase subunit 5A): Z-score 5.31
- SFXN1 (sideroflexin 1): Z-score 5.29
- ATP5ME (ATP synthase membrane subunit e): Z-score 5.28
- LIAS (lipoic acid synthetase): Z-score 5.23
- IDH3A (isocitrate dehydrogenase (NAD(+)) 3 catalytic subunit alpha): Z-score 5.13
- NDUFA11 (NADH:ubiquinone oxidoreductase subunit A11): Z-score 5.12
- TAFAZZIN (tafazzin, phospholipid-lysophospholipid transacylase): Z-score 5.06
- COX17 (cytochrome c oxidase copper chaperone COX17): Z-score 5.02
- NDUFA9 (NADH:ubiquinone oxidoreductase subunit A9): Z-score 5.01
- NDUFB11 (NADH:ubiquinone oxidoreductase subunit B11): Z-score 4.99
- NDUFS2 (NADH:ubiquinone oxidoreductase core subunit S2): Z-score 4.94
- SCAP (SREBF chaperone): Z-score 4.94
- PRMT1 (protein arginine methyltransferase 1): Z-score 4.94
- RPP21 (ribonuclease P subunit p21): Z-score 4.93
- NDUFB9 (NADH:ubiquinone oxidoreductase subunit B9): Z-score 4.89
- SURF1 (SURF1 cytochrome c oxidase assembly factor): Z-score 4.89
- NDUFS1 (NADH:ubiquinone oxidoreductase core subunit S1): Z-score 4.88
- MTHFD1 (methylenetetrahydrofolate dehydrogenase, cyclohydrolase and formyltetrahydrofolate synthetase 1): Z-score 4.87
- NDUFA2 (NADH:ubiquinone oxidoreductase subunit A2): Z-score 4.87
- DHPS (deoxyhypusine synthase): Z-score 4.86
- INTS14 (integrator complex subunit 14): Z-score 4.82
- COX14 (cytochrome c oxidase assembly factor COX14): Z-score 4.82
- KDM1A (lysine demethylase 1A): Z-score 4.81
- UQCR10 (ubiquinol-cytochrome c reductase, complex III subunit X): Z-score -2.6
- UQCC2 (ubiquinol-cytochrome c reductase complex assembly factor 2): Z-score -2.86
- UQCC3 (ubiquinol-cytochrome c reductase complex assembly factor 3): Z-score -2.87
- CYC1 (cytochrome c1): Z-score -2.94
- GPI (glucose-6-phosphate isomerase): Z-score -2.98
- HK2 (hexokinase 2): Z-score -3.02
- IARS2 (isoleucyl-tRNA synthetase 2, mitochondrial): Z-score -3.02
- G6PD (glucose-6-phosphate dehydrogenase): Z-score -3.11
- PTCD2 (pentatricopeptide repeat domain 2): Z-score -3.38
- BCL2L1 (BCL2 like 1): Z-score -3.47
- PFKP (phosphofructokinase, platelet): Z-score -3.73
- COQ10B (coenzyme Q10B): Z-score -3.74
- GPX4 (glutathione peroxidase 4): Z-score -4.34
- UQCC1 (ubiquinol-cytochrome c reductase complex assembly factor 1): Z-score -4.38
- UQCR11 (ubiquinol-cytochrome c reductase, complex III subunit XI): Z-score -4.62
